Organism: Homo sapiens
Source: DSigDB
Evidence: expression signature from Connectivity Map microarrays

Down in HL60 cells (702):
AASDHPPT ABCD3 ABHD2 ACLY ACOX3 ACTN1 ACTR1A ADNP ADNP2 ADSL AFG2B AGFG1 AHCYL1 AKAP1 ALG13 ALOX5 ANAPC5 ANKHD1 ANKHD1-EIF4EBP3 ANXA3 AP2B1 ARFGEF1 ARHGAP15 ARHGEF7 ARIH1
ARL3 ASF1A ATF6 ATG5 ATP1B3 ATP5MJ ATP6AP2 ATP6V1C1 ATP6V1G2-DDX39B ATRX ATXN7L3B AZU1 BAG5 BCCIP BCLAF1 BECN1 BICD2 BLCAP BLTP2 BNIP3 BNIP3L BORA BRD2 BSG BTG1
BUB1 C11orf24 C6orf120 C8orf33 CAB39 CACNA2D3 CAND1 CANT1 CAPZB CASP8AP2 CBR1 CBX5 CCDC22 CCDC28A CCDC47 CCDC51 CCND2 CCR2 CCT2 CD33 CD44 CD47 CDC16 CDC27 CDC42
CDC42SE1 CDK1 CDK19 CDKN2C CELF2 CENPE CENPN CENPS CENPS-CORT CEP170 CEP192 CEP350 CEP57 CES1 CFAP20 CFDP1 CGGBP1 CHD1 CHFR CHPT1 CIAO1 CIAO2B CIB1 CISD1 CLDN22
CLDND1 CLK3 CLK4 CNOT4 COA3 COMMD8 COPS6 COQ3 COX11 COX20 COX7C CPAP CPD CPSF1 CPSF6 CRLF3 CRYZ CSE1L CSNK2A1 CST7 CTBP2 CTBS CTR9 CUL1 CUL4A
CUTC DCAF16 DCP1A DCTD DCTN5 DDHD2 DDX17 DDX39B DDX3X DDX42 DELE1 DENND10 DENND10P1 DENND1B DERA DHX30 DHX9 DICER1 DIMT1 DLAT DLGAP5 DMAC2L DMTF1 DNAJC16 DNAJC7
DNMT1 DPF2 DPH3P1 DR1 DROSHA DYRK2 EAF2 ECPAS EFR3A EIF2S3 EIF4E2 EIF4G1 EIF4G3 EIF5A ELAVL1 ELF1 EMC1 EMC3 EMC6 EML3 ENDOG ENOPH1 ENSA EOLA1 EOLA2
EPRS1 ERGIC2 ERLIN1 ETNK1 ETS2 EXO1 EZR FAH FANCI FASTKD3 FBXO11 FCGR1A FCGR1BP FCGR1CP FECH FIRRM FKBP1A FMC1-LUC7L2 FOXN3 FPR1 FRYL FXR1 G6PC3 GALNT1 GALNT2
GART GATD3 GJA9 GJA9-MYCBP GLIPR1 GLUD2 GMFB GNB1 GNB5 GPN2 GPR18 GRN GRSF1 GTF2H1 GTPBP2 GTSE1 H1-2 H3-3A HACD2 HACD3 HADHA HAUS4 HELZ HERC2 HEXB
HGF HHEX HIPK1 HIRA HMGXB4 HNRNPF HNRNPM HPRT1 HSD17B4 HSP90B1 HSPA4 HSPE1-MOB4 HSPH1 HTRA2 IDE IGF2BP3 IGF2R IKZF1 IL6R ILF3 IMP4 ING3 INTS6 INTS7 IPO7
IQGAP1 ISCA1 ITFG1 ITGB3BP IVNS1ABP JUN KATNA1 KCTD12 KDELR1 KDM3A KDM5A KIDINS220 KIF22 KIF2C KIZ KLHDC2 KLHL7 KMT2A KMT5B KPNA1 KPNA3 KPNA4 KRR1 LAMTOR2 LAMTOR3
LAPTM4A LARP4B LARP7 LARS2 LCMT1 LDAH LIAS LIMS1 LINC00273 LMBRD1 LOC100129518 LOC100506639 LOC101060521 LOC441155 LPL LRRC47 LRRC8B LSM1 LSM12 LUC7L2 LUC7L3 LYN LYPLA1 LYRM4 LYSET
LYST M6PR MAFF MAK16 MALT1 MAP3K4 MAP3K7 MAPK14 MAPRE1 MAT2A MAU2 MBP MCL1 MCM7 MCUR1 MEA1 MED21 MEF2A MEN1 MEST METTL18 MFF MIR1234 MIR1236 MIR1257
MIR3652 MIR3656 MIR4691 MIR4707 MIR939 MIS18A MIS18BP1 MKKS MLEC MMUT MOB1A MOB4 MRPL16 MRPL17 MRPL22 MRPL35 MRPS12 MRPS17 MRPS2 MRPS22 MRPS28 MRPS30 MRPS31 MRTO4 MSH2
MSH6 MTF2 MTPAP MTREX MYCBP MYDGF MYH9 N4BP1 NAA15 NAA35 NAPA NARS2 NCBP2 NCOR1 NDC1 NDUFA13 NDUFA8 NDUFAF3 NDUFS1 NDUFS6 NDUFS7 NDUFS8 NEK4 NELFE NFATC1
NFE2 NFU1 NIBAN1 NIPBL NISCH NIT2 NKTR NME4 NOLC1 NR2C1 NRIP1 NRIP3 NSL1 NSMCE4A NT5DC2 NUBP2 NUDT21 NUDT4 NUDT4B NUFIP1 NUP50 NUP85 NUP88 NUP93 NUSAP1
NVL NXT2 ODC1 OGA OIP5 OTUB1 OXR1 PALB2 PALM2AKAP2 PBRM1 PCGF1 PDCD6 PDGFC PDHX PEDS1 PEDS1-UBE2V1 PEX3 PEX7 PFDN2 PFDN6 PGRMC1 PHKB PI4KA PIGF PIGK
PINK1 PKP4 PLAGL1 PLEK PNO1 POLR2E POLR3B POLR3E POP1 PPIE PPP1CC PPP1R10 PPP1R14B PPP1R7 PPP2CA PPP2R5A PPP3CA PPP3R1 PRDX2 PRKAR1A PRKCD PRNP PRP4K PRPF40A PRPS1
PRRC2C PRTN3 PSIP1 PSMA7 PSMB10 PSMB6 PSMB8 PSMC3 PSMD1 PSMD10 PSMD11 PSME3 PSTPIP2 PTGER4 PTOV1 PTPN1 PTPN11 PTPN2 PTPN22 PTPN4 PTPRC PUDP PUM2 QDPR QKI
QTRT1 RAB11A RAB14 RAB21 RAB2A RAB4A RAB5B RAB8A RABEP2 RABGAP1L RAD23B RALBP1 RANBP6 RANBP9 RAP2C RAPGEF2 RASGRP2 RASSF2 RBL2 RBM10 RBM15 RBM5 RBM8A RBMS1 RBMY2TP
RCN2 RCOR1 RDX RFC3 RFC5 RFK RFWD3 RGS10 RIDA RIOK2 RIOX2 RIT1 RMND5A RNASE6 RNASEH1 RNF111 RNF115 RNF34 RPA1 RPA2 RRAGD RRM1 RSBN1 RSL1D1 RSRC1
RSRC2 RSRP1 RYBP S100A12 S100A6 SAE1 SART3 SATB2 SCAF8 SCO2 SDF4 SEC14L1 SEC62 SEC63 SF1 SF3B1 SH3BGRL SH3GLB1 SH3YL1 SINHCAF SIRPA SKP1 SKP2 SLC16A7 SLC19A2
SLC20A1 SLC25A32 SLC25A36 SLC35A5 SLC5A6 SLIRP SMAD2 SMAD7 SMARCA2 SMARCA4 SMARCC1 SMC3 SMCO4 SMURF2 SMYD2 SNORD84 SNRPA SNRPE SNX2 SNX4 SOBP SOD2 SORD SPAG5 SPAG9
SPHAR SPRED2 SPTAN1 SPTSSA SRPRA SRRM2 SRSF1 SRSF10 SRSF11 SRSF7 SSRP1 STAG2 STAU1 STK3 SUCLA2 SUPT4H1 SUZ12 SUZ12P1 SYNCRIP TAF4 TAF5 TBC1D2B TBC1D8 TBCB TBP
TCFL5 TDP1 TENT4A TENT5A TERF1 TFAM TFB2M TGDS TGFB1 TGFBRAP1 TGIF1 TGOLN2 THEMIS2 THOC6 TIA1 TIMCC TIMM9 TM2D1 TMED10 TMEM109 TMEM135 TMEM248 TMEM50B TMPO TMX1
TNFRSF12A TNPO1 TOR1AIP1 TOR3A TPD52 TPGS2 TRAM1 TRAPPC12 TRAPPC4 TRIM14 TRIM27 TRMT1 TRMT61B TSG101 TTC27 TTC3 TTC3P1 TTI2 TUBGCP3 TXNIP UBAP2 UBE2A UBE2B UBE2G1 UBE2J1
UBE2V1 UBFD1 UBQLN2 UBR7 UBXN4 UBXN7 UCHL5 UCKL1 UMPS UQCRC2 URB1 URI1 USP25 USP7 UTP14C UTP3 VDAC1 VDAC3 VPS13B VPS41 VPS51 WAC WAPL WDCP WDR18
WDR46 WIPF2 WNK1 WSB1 WT1 WTAP WWC2 XPNPEP1 YBX3 YIPF3 YWHAH YY1 ZBTB35 ZC3H11A ZDHHC4 ZFC3H1 ZMYM4 ZMYND8 ZNF12 ZNF22 ZNF268 ZNF281 ZNF395 ZNF91 ZNHIT3
ZNHIT6 ZWILCH

Up in HL60 cells (275):
ABCB6, ABO, ACAD10, ACTL7B, ADORA1, ADRA2C, ALS2CL, AMDHD2, APBB2, APOBEC3F, ARR3, ARTN, ATP13A2, B9D1, BARX2, BCAT2, CACNA1S, CACNA2D2, CALCA, CALD1, CC2D1A, CD209, CD79B, CDK18, CEMP1,
CGB3, CGB5, CGB7, CGB8, CIRSR, CLCN7, CLDN5, COL1A1, CORT, COX6B1P3, CPM, CPNE7, CREBZF, CTAG2, CYP2D6, CYP2W1, DEFA4, DIO2, DLG3, DLGAP4, DLX2, DNAH9, DNMT3L, DOCK1, DOK1,
DOLPP1, DSPP, DTX2, DYRK1B, EPN2, EPN2-IT1, ERVH-4, ESR1, ETS2, FCGR2C, FGFR2, GAGE1, GAGE12C, GAGE12D, GAGE12E, GAGE12F, GAGE12G, GAGE12H, GAGE12I, GAGE12J, GAGE2A, GAGE2B, GAGE2C, GAGE2D, GAGE2E,
GAGE3, GAGE4, GAGE5, GAGE6, GAGE7, GAGE8, GAMT, GIT1, GJB1, GLP1R, GNAO1, GNAS, GNL1, GP1BB, GPC1, GPD1, GRIK5, GTPBP1, GYG2, H1-1, HAB1, HAMP, HDLBP, HIC2, HR,
HRH2, HRH3, HTR1E, IBSP, IDS, IGF2-AS, IGH, IGHM, IGKC, IGSF9B, IHH, IL2RB, IL9R, INTS1, IQCK, ITGA2B, KCNF1, KCNQ1, KCNQ1DN, KIAA0485, KIF1C, KIF25-AS1, KIR2DL1, KIR2DL2, KIR2DL3,
KIR2DL4, KIR2DL5A, KIR2DL5B, KIR3DL3, KIR3DS1, KRT15, KRT3, LDB3, LILRA6, LILRB3, LLGL1, LMNA, LOC100507630, LOC254896, LOC339166, LOC441259, LOC79999, LOXL2, LTBP4, LYZ, MAG, MAP1A, MAPRE3, MBP, MBTPS1,
MDK, MEG3, MICAL2, MIIP, MORN1, MRTFA, MT4, MUC5AC, MUC8, MYH14, NCAM1, NCAN, NCR1, NFATC4, NFIX, NKX6-1, NR2F1, NR4A3, NRG1, OGT, PARVB, PCDH1, PCP4, PDE10A, PDE6G,
PDGFRA, PDLIM4, PDLIM7, PEAK1, PELP1, PGF, PIP4K2C, PLAAT2, PLCB1, PLK3, PMS2P1, PMS2P5, PMS2P6, POFUT1, POLL, POU2F2, PRB1, PRB3, PRH1, PRH1-PRR4, PRH2, PRPH, PSEN2, PSMD4, PTCRA,
PTGDR2, PTGER3, PTMS, PVR, PVRIG, PYY2, RAB2A, RAB40B, RALB, REST, RET, SAMD14, SBNO2, SCNN1A, SCT, SELENBP1, SEPT5-GP1BB, SEPTIN5, SFN, SGCA, SH2D1A, SIT1, SLC11A1, SLC12A4, SLC6A11,
SLC7A8, SMARCA2, SNAPC5, SNCA, SNCAIP, SNCG, SOCS3, SOX15, SPAG8, SPATA2L, SPTBN2, SRRT, SSX2, SSX2B, SSX3, STX2, SYDE1, SYP, TBXA2R, TJP3, TLE6, TNFRSF10C, TNFRSF14, TNXB, TPM2,
TRAPPC9, TRIM25, TSPY1, TTC38, TUBA8, TUBGCP2, TUT1, USP7, VAV2, VGF, VPS45, VPS9D1, WSCD1, YIPF6, ZC3H7B, ZDHHC11, ZDHHC11B, ZER1, ZFHX2, ZFPL1, ZNF205, ZNF324B, ZNF444, ZNF688, ZSWIM8

Up in MCF7 cells (126):
- H2AC12 (H2A clustered histone 12)
- CHAC1 (ChaC glutathione specific gamma-glutamylcyclotransferase 1)
- H2BC21 (H2B clustered histone 21)
- DUSP5 (dual specificity phosphatase 5)
- MT1X (metallothionein 1X)
- H4C8 (H4 clustered histone 8)
- H4C16 (H4 histone 16)
- H3C12 (H3 clustered histone 12)
- CEBPB (CCAAT enhancer binding protein beta)
- MT2A (metallothionein 2A)
- H2BC6 (H2B clustered histone 6)
- H2AC16 (H2A clustered histone 16)
- H4C6 (H4 clustered histone 6)
- ETS2 (ETS proto-oncogene 2, transcription factor)
- H3C8 (H3 clustered histone 8)
- HMOX1 (heme oxygenase 1)
- TNFAIP3 (TNF alpha induced protein 3)
- H4C15 (H4 clustered histone 15)
- DDIT4 (DNA damage inducible transcript 4)
- H4C9 (H4 clustered histone 9)
- H3C11 (H3 clustered histone 11)
- ZFP36 (ZFP36 zinc finger CCCH-type)
- GDF15 (growth differentiation factor 15)
- DUSP4 (dual specificity phosphatase 4)
- H2AC11 (H2A clustered histone 11)
- RIGI (RNA sensor RIG-I)
- H2BC7 (H2B clustered histone 7)
- EGR4 (early growth response 4)
- H4C3 (H4 clustered histone 3)
- RND1 (Rho family GTPase 1)
- EGR1 (early growth response 1)
- H3C10 (H3 clustered histone 10)
- NR4A3 (nuclear receptor subfamily 4 group A member 3)
- IRS2 (insulin receptor substrate 2)
- IRF1 (interferon regulatory factor 1)
- KLF10 (KLF transcription factor 10)
- DDIT3 (DNA damage inducible transcript 3)
- KLF2 (KLF transcription factor 2)
- H3C7 (H3 clustered histone 7)
- CCNL1 (cyclin L1)
- OASL (2'-5'-oligoadenylate synthetase like)
- KLF6 (KLF transcription factor 6)
- JUN (Jun proto-oncogene, AP-1 transcription factor subunit)
- MT1H (metallothionein 1H)
- TUFT1 (tuftelin 1)
- KLF4 (KLF transcription factor 4)
- GADD45A (growth arrest and DNA damage inducible alpha)
- H2AC7 (H2A clustered histone 7)
- H2AC17 (H2A clustered histone 17)
- H2AC8 (H2A clustered histone 8)
- H1-2 (H1.2 linker histone, cluster member)
- FOS (Fos proto-oncogene, AP-1 transcription factor subunit)
- PHLDA1 (pleckstrin homology like domain family A member 1)
- PMAIP1 (phorbol-12-myristate-13-acetate-induced protein 1)
- NR4A1 (nuclear receptor subfamily 4 group A member 1)
- H2BC10 (H2B clustered histone 10)
- NR4A2 (nuclear receptor subfamily 4 group A member 2)
- VEGFA (vascular endothelial growth factor A)
- H3C1 (H3 clustered histone 1)
- AREG (amphiregulin)
- GPR87 (G protein-coupled receptor 87)
- GEM (GTP binding protein overexpressed in skeletal muscle)
- MT1HL1 (metallothionein 1H like 1)
- H3C6 (H3 clustered histone 6)
- H2AC6 (H2A clustered histone 6)
- TXNIP (thioredoxin interacting protein)
- H2AC4 (H2A clustered histone 4)
- EGR2 (early growth response 2)
- PNRC1 (proline rich nuclear receptor coactivator 1)
- NUAK2 (NUAK family kinase 2)
- AKIP1 (A-kinase interacting protein 1)
- H2AC13 (H2A clustered histone 13)
- H2BC17 (H2B clustered histone 17)
- BHLHE40 (basic helix-loop-helix family member e40)
- H4C12 (H4 clustered histone 12)
- H2AC15 (H2A clustered histone 15)
- TRIB1 (tribbles pseudokinase 1)
- H2BC11 (H2B clustered histone 11)
- SAT1 (spermidine/spermine N1-acetyltransferase 1)
- MT1F (metallothionein 1F)
- GADD45B (growth arrest and DNA damage inducible beta)
- NFIL3 (nuclear factor, interleukin 3 regulated)
- SLC30A1 (solute carrier family 30 member 1)
- H4C14 (H4 clustered histone 14)
- JUNB (JunB proto-oncogene, AP-1 transcription factor subunit)
- EFNA1 (ephrin A1)
- H4C11 (H4 clustered histone 11)
- H2BC4 (H2B clustered histone 4)
- ATF3 (activating transcription factor 3)
- NCALD (neurocalcin delta)
- CD55 (CD55 molecule (Cromer blood group))
- H4C5 (H4 clustered histone 5)
- RCAN1 (regulator of calcineurin 1)
- IER5 (immediate early response 5)
- H2AC18 (H2A clustered histone 18)
- DNAJB9 (DnaJ heat shock protein family (Hsp40) member B9)
- KLHL24 (kelch like family member 24)
- CYP1A1 (cytochrome P450 family 1 subfamily A member 1)
- H3C4 (H3 clustered histone 4)
- ICAM1 (intercellular adhesion molecule 1)
- H2BC8 (H2B clustered histone 8)
- INHBE (inhibin subunit beta E)
- FOSL1 (FOS like 1, AP-1 transcription factor subunit)
- H4C13 (H4 clustered histone 13)
- IER2 (immediate early response 2)
- TNF (tumor necrosis factor)
- PPP1R15A (protein phosphatase 1 regulatory subunit 15A)
- H4C1 (H4 clustered histone 1)
- H2AC19 (H2A clustered histone 19)
- SLC7A11 (solute carrier family 7 member 11)
- TRIB3 (tribbles pseudokinase 3)
- ANXA1 (annexin A1)
- MAFF (MAF bZIP transcription factor F)
- H4C2 (H4 clustered histone 2)
- HERPUD1 (homocysteine inducible ER protein with ubiquitin like domain 1)
- DLX2 (distal-less homeobox 2)
- LDLR (low density lipoprotein receptor)
- IFIT1 (interferon induced protein with tetratricopeptide repeats 1)
- TNFRSF10B (TNF receptor superfamily member 10b)
- H4C4 (H4 clustered histone 4)
- NFKBIA (NFKB inhibitor alpha)
- FOSB (FosB proto-oncogene, AP-1 transcription factor subunit)
- DUSP1 (dual specificity phosphatase 1)
- H3C3 (H3 clustered histone 3)
- CCNG2 (cyclin G2)
- H3C2 (H3 clustered histone 2)

Down in PC3 cells (3):
- SUPT4H1 (SPT4 homolog, DSIF elongation factor subunit)
- PRKAR1A (protein kinase cAMP-dependent type I regulatory subunit alpha)
- NAA15 (N-alpha-acetyltransferase 15, NatA auxiliary subunit)

Up in PC3 cells (90):
- GADD45A (growth arrest and DNA damage inducible alpha)
- JUND (JunD proto-oncogene, AP-1 transcription factor subunit)
- IRF9 (interferon regulatory factor 9)
- PPP1R15A (protein phosphatase 1 regulatory subunit 15A)
- HSPA6 (heat shock protein family A (Hsp70) member 6)
- CITED2 (Cbp/p300 interacting transactivator with ED-rich tail 2)
- IL6 (interleukin 6)
- TGIF1 (TGFB induced factor homeobox 1)
- CD83 (CD83 molecule)
- LDLR (low density lipoprotein receptor)
- HMOX1 (heme oxygenase 1)
- GADD45B (growth arrest and DNA damage inducible beta)
- SQSTM1 (sequestosome 1)
- TNFAIP3 (TNF alpha induced protein 3)
- H2BC4 (H2B clustered histone 4)
- DUSP1 (dual specificity phosphatase 1)
- EGR1 (early growth response 1)
- ZNF165 (zinc finger protein 165)
- ISG15 (ISG15 ubiquitin like modifier)
- TMEM50B (transmembrane protein 50B)
- H2AC7 (H2A clustered histone 7)
- H3C7 (H3 clustered histone 7)
- JUNB (JunB proto-oncogene, AP-1 transcription factor subunit)
- AKIP1 (A-kinase interacting protein 1)
- PTGS2 (prostaglandin-endoperoxide synthase 2)
- IFIT2 (interferon induced protein with tetratricopeptide repeats 2)
- H3C12 (H3 clustered histone 12)
- NFIL3 (nuclear factor, interleukin 3 regulated)
- H3C11 (H3 clustered histone 11)
- CDKN1A (cyclin dependent kinase inhibitor 1A)
- CCN2 (cellular communication network factor 2)
- PMAIP1 (phorbol-12-myristate-13-acetate-induced protein 1)
- BCL6 (BCL6 transcription repressor)
- H3C8 (H3 clustered histone 8)
- CDKN1C (cyclin dependent kinase inhibitor 1C)
- SLC30A1 (solute carrier family 30 member 1)
- DDIT3 (DNA damage inducible transcript 3)
- HSPA5 (heat shock protein family A (Hsp70) member 5)
- RHOB (ras homolog family member B)
- H2BC8 (H2B clustered histone 8)
- IL33R (interleukin 33 receptor)
- CXCL1 (C-X-C motif chemokine ligand 1)
- H3C10 (H3 clustered histone 10)
- SLC3A2 (solute carrier family 3 member 2)
- DDIT4 (DNA damage inducible transcript 4)
- H3C4 (H3 clustered histone 4)
- CXCL3 (C-X-C motif chemokine ligand 3)
- ZFP36 (ZFP36 zinc finger CCCH-type)
- CCL20 (C-C motif chemokine ligand 20)
- CXCL8 (C-X-C motif chemokine ligand 8)
- IFIH1 (interferon induced with helicase C domain 1)
- TRIB3 (tribbles pseudokinase 3)
- OASL (2'-5'-oligoadenylate synthetase like)
- HERPUD1 (homocysteine inducible ER protein with ubiquitin like domain 1)
- RGS4 (regulator of G protein signaling 4)
- UPP1 (uridine phosphorylase 1)
- H3C3 (H3 clustered histone 3)
- NCALD (neurocalcin delta)
- NFKBIA (NFKB inhibitor alpha)
- CXCL2 (C-X-C motif chemokine ligand 2)
- SAT1 (spermidine/spermine N1-acetyltransferase 1)
- TENT5A (terminal nucleotidyltransferase 5A)
- ISG20 (interferon stimulated exonuclease gene 20)
- ADM (adrenomedullin)
- H2BC7 (H2B clustered histone 7)
- BRD2 (bromodomain containing 2)
- INSIG1 (insulin induced gene 1)
- JUN (Jun proto-oncogene, AP-1 transcription factor subunit)
- DDX60 (DExD/H-box helicase 60)
- IFIT1 (interferon induced protein with tetratricopeptide repeats 1)
- RIGI (RNA sensor RIG-I)
- ATF3 (activating transcription factor 3)
- ZC3HAV1 (zinc finger CCCH-type containing, antiviral 1)
- MT1X (metallothionein 1X)
- ZBTB10 (zinc finger and BTB domain containing 10)
- FOS (Fos proto-oncogene, AP-1 transcription factor subunit)
- ARC (activity regulated cytoskeleton associated protein)
- HERC5 (HECT and RLD domain containing E3 ubiquitin protein ligase 5)
- KLF4 (KLF transcription factor 4)
- KLF6 (KLF transcription factor 6)
- H2BC10 (H2B clustered histone 10)
- DNAJB9 (DnaJ heat shock protein family (Hsp40) member B9)
- IFI44 (interferon induced protein 44)
- IFIT3 (interferon induced protein with tetratricopeptide repeats 3)
- H3C2 (H3 clustered histone 2)
- HSP90B1 (heat shock protein 90 beta family member 1)
- H3C6 (H3 clustered histone 6)
- NUAK2 (NUAK family kinase 2)
- H3C1 (H3 clustered histone 1)
- H2BC6 (H2B clustered histone 6)

Compound: azacyclonol
